Myc myc +/- vs. WT mouse GSE55272 sample 1822
Mus musculus, Enrichr library Gene Perturbations from GEO

Study: GSE55272
Set type: genes differentially expressed after knockdown, knockout, mutation or overexpression of the named gene
Resource: http://www.ncbi.nlm.nih.gov/geo/

Up-regulated or higher (193):
1500002F19Rik, 1600029O15Rik, 1700001O22Rik, 1700049E17Rik1, 4930402K13Rik, 4930433N12Rik, 4930449I24Rik, 4930533K18Rik, 4933405L10Rik, 5730507C01Rik, A930003A15Rik, Actrt2, Adam34l, Adora1, Adra1a, AI747448, Anxa10, Art2b, Batf3, BC061237, Bex1, Cacng4, Ccdc68, Ccl12, Ccl5,
Ccl8, Ccn6, Cd5l, Ceacam2, Cebpd, Cfap70, Cldn34b2, Clec4d, Ctsg, Cxcl10, Cxcl13, Cxcl14, Cxcr2, Cypt3, Ddit4, Dmrtc1b, Dnajc22, Dscc1, Dym, Fcer2a, Ffar1, Foxa1, Foxf1, Gadd45g, Gal,
Gast, Gm13629, Gm5590, Gngt2, Gypa, H2-M9, H2ap, H3c7, Icam1, Ifi208, Ifi213, Ighv1-72, Igkj1, Igkv1-135, Igkv6-15, Igkv6-23, Il1b, Iqcf3, Iqch, Kcnb2, Kcnj10, Kcnmb4, Khdc1a, Klk1b8, Krt18,
Krt8, Krtap26-1, Ldhc, Lep, LOC637260, Lrmda, Mael, Mest, Mex3a, Mical2, Mip, Mir190b, Mir465, Mir465c-1, Mir701, Mir710, Mirlet7g, Mmp8, Mnx1, Mogat2, Mrgprh, Ms4a4a, Mx2, Nek2, Nek5,
Nlrp2, Nr4a3, Nrg3, Onecut3, Opn1mw, Opn5, Or10al6, Or11h23, Or11n2, Or12d12, Or12e13, Or14j4, Or2ak4, Or2f2, Or2y7, Or4a78, Or4c104, Or4c11c, Or4f53, Or4k39, Or5b106, Or5h24-ps1, Or5m11b, Or8k18, Or9m1b,
Otub2, Palb2, Pgap4, Plch2, Rbp7, Pou5f1-rs4, Ppbp, Ppp1r3c, Pramel19, Prl6a1, Psg23, Pvt1, Rab11fip1, Rbm31y, Rdh18-ps, Relt, Retnlb, Rnase9, Rrad, S100a8, S100a9, Saa3, Sectm1a, Selp, Semp2l2b,
Sh3yl1, Slain1, Slc10a4, Slc22a26, Slc25a25, Slc6a5, Snora19, Spag8, Spata21, Speer6-ps1, Sprr1b, Sprr2i, Mucl2, Srsf19, Ssxb13, Sval3, Tas2r136, Tcra-V22.1, Tdrd12, Tex24, Tex38, Tlr13, Tmem258, Trap1a, Ttc6,
Ube2c, Vmn1r186, Vmn1r24, Vmn1r29, Vmn1r51, Vmn2r-ps11, Vmn2r13, Vmn2r77, Vmo1, Vsig4, Wdr76, Wfdc17, Xlr, Xlr5a, Zfp1000, Zfp268, Zfp534, Zfp709

Down-regulated or lower (407):
Mup3, Elovl2, Hgd, Tuft1, Crct1, Oas1a, Ccdc3, Krt23, Fads2b, Naip7, Serpinc1, Gm5424, Igkc, Tesl1, Aif1, Zfand4, Tnni1, Skint10, Lrrn1, Igkv4-91, Scp2d1, Mtarc1, Zfhx4, Sh3rf2, Drp2,
Ces3a, Mup21, Aadacl4, Tmt1b, Serpinb10, Fgb, Snora24, Dsc3, 9030619P08Rik, Mug1, Lce1m, Itih2, Mrgprb1, Asprv1, Snord73b, Fabp1, Proc, Sema3d, Pigr, Hpx, Cldnd2, Kprp, Dsc1, Krt5, Ces1e,
Cyp3a25, Dsg1c, Apol7a, Hcn1, Or2a57, Tacstd2, Sack1b, Rnf225, Sult2a8, Elovl4, Trgv2, Uox, Tmem178b, Akr1c6, Galnt5, Azgp1, Gnmt, Orm1, Cyp3a44, Snord52, Alms1, Slc27a2, Mat1a, Apob, Cyp3a11,
Hc, Cyp7b1, Tnnt1, Perp, Crip3, Ugt2b1, Tbx1, Per3, Cish, Snord38a, Mal2, Osr2, Aadac, Loricrin, Synj2, F2, Slco1b2, Hsd3b3, Nap1l3, Hsd3b2, Apoh, Or5ae1, Rdh7, Rbp4, Dsp,
Serpina1c, Pck1, Them5, Upf3b, Mup20, Cpb2, Cyp2c70, Kng1, Or9k2b, Or1o1, Klk7, Cdh1, Comp, Serpinb5, Rp1, LOC433053, Wfdc6a, Cyp8b1, Dpys, Eif1ad15, Ifna16, Klk1b16, Cyp4a12b, Clca2, Lce1e,
Sdr16c6, Rnasel, Anxa13, Rgn, Or14c43, Ahsg, Elovl3, Ugt2b36, Or7e175, Ugt2b38, Apoc4, Chst1, Dpyd, Slco1a1, Dmkn, Lce1a1, Sardh, Snord35a, Hamp, Ces3b, Tprg1, Scd3, Cyp4a12a, Kmo, Csrp3,
Adtrp, Lepr, G6pc1, Sprr1a, Apoa1, Defb6, Igkv4-68, Elovl6, Chil4, Aldh1l2, Ovol1, Or8g53, Trex2, Adgrf4, Serpina3m, Slc10a1, Mup1, Mir133a-2, Kynu, Krt10, Mup4, Serpina3b, Lgi1, Apoc3, Etnk2,
Ramp1, Snord61, Serpina1b, Ces1f, Myh3, F12, Haao, Snord118, Vmn1r33, Gc, Krt1, Krt15, Abcc2, Hsd17b6, Serpina1a, Lypd5, Ces1g, Snord16a, Eid3, Hpd, Mug2, Nrbp2, Ces1c, Chad, Lce1b,
Vat1l, Capns2, Fgg, Mpzl2, Igkv1-117, Itih4, Slitrk6, Mup2, Fhl2, Angptl3, Gys2, Or4k52, Snord53, Hmgcs2, Tdo2, Cyp2c50, Or8j3, Elovl7, Etaa1, Or6c213, Cyp7a1, Apoa2, Gpnmb, Hal, Amdhd1,
Gm12238, Igk-V1, Ifna4, Kcnj13, Ugt2b34, Alb, 9130008F23Rik, Has3, Lgals7, Cyp2c23, Calhm5, Pah, Snord49b, Plet1, Cyp1a2, Acaa1b, Ugt1a10, Apof, Mboat2, Lce1k, 2410024N13Rik, Itih3, Lce6a, AI182371, Arg1,
Apon, Cyp2a5, Gas2l3, Vmn2r87, Snord33, Cideb, Skint9, Serpinb2, Nr5a2, Il1a, B230325K18Rik, Ly6d, Cyp2d9, Catsper2, Tas2r108, C9, Calhm6, Ttr, Lce1l, 1700012A03Rik, Krt17, Ssxb10, C4bp, Acsm3, Snora75,
Psapl1, Sbsn, Cyp2d26, Serpina6, Il1r2, Mir24-1, Nat8f2, Fgf7, Fasn, Gm10768, Acer1, Ccdc80, Ly6g6c, Thbs2, Pate5, LOC100048884, Cyp2b19, Mir99a, Angptl7, Akr1c21, Ugt2a3, Spp1, Snord115, Cyp2c29, Klk5,
Krt77, Agbl1, Lce1i, Gm94, Mpz, LOC100048345, Cyp2f2, Trim29, Anxa8, Or52ae9, Trgv6, Zic1, Lce1c, Plg, Fa2h, Myc, Serpind1, Upp2, Mrgprb2, Col1a1, Awat1, Aadacl2fm1, Trf, Wfdc21, Otc,
Dhtkd1, Gpr160, Far2, Saa4, Sln, Igk-V28, Mir675, Gm4787, Wfdc5, Serpina1d, Aldh3b2, Cyp11a1, Fbp1, Spata22, Apoc1, Snord34, Slc25a53, Crp, Pdzk1ip1, Serpina3k, Hsd3b5, Scd1, Cd109, Ptgfr, Prg4,
Ugt2b35, Cyp4f16, Pzp2, Snord3a, Lce1h, Snord15a, Vmn2r54, Rasgef1b, Dapl1, Ttn, Slc10a5, Ctxn3, Gulo, Mug3-ps, Spink5, Abcb11, Ffar2, Hrnr, Ambp, Omd, Ugt2b5, Cyp2b10, Cyp3a59, Vmn2r79, Dsg1a,
Ugt8a, Mir133b, 2310067E19Rik, Mup6, Flg2, Snora65, Aldob, Snord1b, Rnase2b, Ppp1r2-ps7, Skida1, Cyp2j5, Myoc, Krtdap, Krt14, Cps1, Gsta3, B3galt1, Atp1b4, Sbk2, Tat, Gca, Mup7, Fetub, Prtn3,
Hao1, Cst7, Mir27b, Or7d12-ps1, Pof1b, Galm, Irf4
